ASXL3
Homo sapiens, CM4AI KOLF21J CRISPRi Gene Perturbation Atlas, Harmonizome

Up-regulated genes (223):
ACVRL1, ADCK2, ALLC, ALOX12, AMDHD1, ANKRD30A, AQP7, ARL5C, BAHCC1, BAZ1A, BIN2, BMP5, BTBD16, C10orf67, C13orf42, C22orf31, C8orf89, CACNA2D2, CACNG3, CAPN14, CAPSL, CARNS1, CASZ1, CATSPERT, CCDC154,
CCIN, CCL27, CCNE1, CCNYL1, CCR6, CEP95, CGB7, CHRM4, CHRND, CHTF8, CLDN16, CLDN34, CLEC2B, CLEC3B, CPED1, CPHXL, CPLX3, CTXND1, CX3CL1, CYP21A2, CYP4F12, CYSTM1, DCST1, DHRS7C, DNAJB7,
DNAJC5G, DND1, EIF4E1B, ERAL1, ERAP2, FAM151A, FBXO39, FGL2, FOXD1, GAB2, GALR2, GATA3, GCM2, GRAP, GRIN2D, GSDMC, GTF2A1, H2BC15, HAO2, HBE1, HCRTR2, HHLA2, HRG, ISCA2, JAZF1,
KANK4, KCNA1, KCNJ9, KIF4B, KISS1, KLK12, KLK15, KRT23, KRT79, LACTBL1, LANCL3, LHX5, LIPJ, LRRC1, LST1, MAGEC3, MAN2C1, MAPK8IP2, MARCHF8, MCHR2, MDN1, MED20, MEGF8, MEI1, MEIS3,
MEP1B, MKLN1, MLNR, MS4A4E, MYLK2, MYMK, MYO16, NANOS3, NCOA5, NCR1, NFYA, NKPD1, NLRP8, NME9, NPFF, NSMF, NUGGC, OAT, OLIG1, OLIG2, OR1B1, OR2A42, OR2A5, OR2B6, OR52N2,
PASK, PATE4, PAX9, PCDHAC2, PCDHB10, PCDHB4, PDE6A, PDE6C, PGP, PHF24, PKM, PLCB1, PLCB3, PLEK2, PLIN4, POPDC2, PPIC, PPP2R3C, PRR4, PRTN3, PSENEN, PTGFR, RGS21, RGS8, RMDN2,
ROPN1, SACK1C, SAG, SCGB1A1, SERINC2, SFMBT2, SGCG, SHE, SHISA2, SHISA3, SHISA8, SHOX2, SIDT1, SIGLEC1, SLC25A2, SLC25A52, SLC26A9, SLC45A2, SLC6A7, SLFN11, SLFN12L, SLX1A, SMPD1, SOX17, SP5,
SPINK1, SPMAP2L, SPMIP9, SRMS, SSTR5, ST6GALNAC1, STK26, TAGAP, TAS2R42, TBC1D26, TBPL2, TBX10, TCAF2, TEX19, TEX53, TGM6, THEM5, TIGD1, TMEM213, TMEM238L, TMEM60, TMEM71, TNFRSF19, TRIM7, TRPM8,
TSPAN8, TUBA3D, TUSC1, UBE2U, UBQLNL, ULBP1, UMOD, UTS2B, UTS2R, VCX3A, WDR76, WEE2, WT1, XCL1, YY2, ZAR1L, ZDHHC15, ZEB2, ZNF48, ZNF541, ZNF648, ZNF790, ZNF804B
